Organism: Homo sapiens
Source: Enrichr library Gene Perturbations from GEO
Set type: genes differentially expressed after knockdown, knockout, mutation or overexpression of the named gene
Resource: http://www.ncbi.nlm.nih.gov/geo/

Up-regulated or higher (339):
ACAN, ACTA2, ACTA2-AS1, ACTC1, ADAM23, ADAMTSL1, ADGRF5, ADGRL4, ADRA2C, AFP, AGTR1, AK4, AK5, AKR1C3, ANKRD1, ANKRD29, ANKRD6, ARL4A, ASPN, ATP8B4, B3GALT2, B4GALNT1, B4GALT6, BAALC, BCL11B,
BMPER, BMPR1B, BNC1, C11orf87, C11orf96, C12orf56, C17orf67, C5orf46, C9, CADPS, CALB2, CAPG, CAVIN2, CAVIN4, CCDC110, CCDC190, CCDC89, CCL26, CCN5, CD55, CDH10, CDH13, CDH8, CFAP96, CH25H,
CHRNA9, CKB, CLDN11, CLEC14A, CLEC2B, CLGN, CLIC3, CMAHP, CMKLR2, CNN1, COL10A1, COL8A2, COMP, COXFA4L3, CPE, CRIP1, CRIP2, CRLF1, CSF2RB, CYP1B1, CYP21A2, CYRIA, DEPTOR, DGKI, DIRAS3,
DLX3, DMGDH, DNER, DOK5, DPH6-DT, DPT, DSG2, DYNC1I1, DYSF, EBF1, EBF3, ECM2, EDIL3, EDN1, EMX2, EMX2OS, EN1, EPDR1, ERG, FAM13C, FAM149A, FAM241B, FAM87A, FAT3, FBXO32,
FGF7, FGF7P3, FGL2, FMOD, FNDC1, FOLR1, FOXL2, FRK, FST, G0S2, GABBR2, GAD1, GALNT12, GATA6-AS1, GCH1, GDNF, GRB14, GREM2, H2BC4, HAGLR, HAPLN1, HAPLN3, HAS2, HHIP, HOMER2,
HOXB-AS3, HOXB2, HOXB3, HOXB4, HOXB5, HOXB6, HOXB7, HOXB8, HOXB9, HOXC4, HOXC6, HOXC8, HOXD1, HOXD3, HOXD4, HOXD8, HRCT1, HSPB2, HTR2A, HUNK, IFITM10, IGFBPL1, IGSF11, IL20RB, INHBA,
INHBB, IRF6, IRX1, ISLR, ITGA11, ITGA7, ITGB2, ITGB2-AS1, ITGBL1, ITPR1, JAM2, JCAD, KBTBD11, KCNK2, KCNN4, KCTD16, KCTD4, KLF2, KRT14, KRTAP1-1, LDLRAD4, LECT2, LEP, LINC00165, LINC00595,
LINC00607, LINC00960, LINC00973, LINC01013, LINC01111, LINC01116, LINC01260, LINC01305, LINC01619, LINC02381, LINC02901, LINC02915, LIPG, LMO7DN, LOC100129455, LOC100288092, LOC100289026, LOC100506762, LOC100506979, LOC100507025, LOC100507193, LOC100507263, LOC100507516, LOC100652770, LOC101929122,
LOC101929504, LOC653513, LRRC15, LRRC2, LRRC32, LYPD6B, MAN1A1, MAN1C1, MATN3, MCAM, MEF2C, MFAP5, MGAM, MIR137HG, MIR646HG, MN1, MOK, MRAP2, MSH4, MSTN, MYH1, MYH2, MYH3, MYOM2, NALCN,
NANOS1, NCAM1, NCF2, NDNF, NFIB, NGFR, NINJ2, NOG, NR4A2, NRN1, NTF3, OMD, OPCML, OR7D2, PAX6, PCAT7, PCGF5, PCOLCE2, PDE10A, PENK, PICSAR, PIERCE2, PITX2, PKDCC, PLA2G5,
PLCB4, PODXL, PPFIA4, PPP1R14A, PPP1R3C, PRPS1, PRUNE2, PSG2, PSG4, PSG7, PTGDS, PTGER2, PTGIS, PTHLH, PTPN20, PTPRB, PTPRR, RAD9B, RASD2, RASSF9, REEP1, RELN, RETREG1, RIMS1, RLN1,
RNF182, ROR1, RPRML, RSPO3, RUBCNL, SCG5, SCRG1, SEL1L2, SEL1L3, SEMA7A, SERPINI1, SESN3, SFRP2, SFRP4, SFTA1P, SGCD, SGCG, SH3BGR, SHISA2, SHISA3, SHISAL1, SIGLEC15, SLC14A1, SLC16A9, SLC35F2,
SLIT3, SMIM43, SORBS1, SORBS2, SOST, SOX9, STAT4, STEAP1B, STEAP2, STON1-GTF2A1L, STYK1, TAFA5, TENM2, TENM4, THBD, TIAM1, TLE2, TLE3, TM4SF20, TM4SF4, TMEM100, TMEM169, TMEM171, TMEM200A, TMEM255B,
TNIP3, TP53TG3B, TRH, TRIM43B, TSPAN18, TSPAN2, TSTD1, VCAM1, VCAN, VLDLR-AS1, VSNL1, ZNF208, ZNF536, ZNF826P

Down-regulated or lower (260):
TSNAX-DISC1, LINC00865, PRDM1, HOXC10, PLEKHA6, RAB38, OAS3, RAB27B, AIM2, MX1, ZNF804A, RGS2, PDE1A, S1PR3, DAPK1, PTPRU, CADPS2, CTSC, HOTAIR, CPT1C, CLUL1, LOC100271832, TSHZ1, GNAO1, MTUS1,
BDKRB2, ISL1, PRR5, ARMC9, GLI1, TFAP2A, ISL2, LOC100131993, PLPP2, HSD17B2, DGCR8, CADM1, NES, NUAK2, GBP2, CARD16, GPR37, SLITRK6, ACKR4, NR2F2-AS1, SNCA, OTULINL, OLR1, TRHDE-AS1, LOC441601,
PTGS2, CSDC2, HERC5, ICAM1, ICAM4, FOXF1, KCNMB4, IL7, NIPAL4, LOC100286909, OLFM4, OLFML2A, DTX4, GRIA1, EPSTI1, MMP1, BMP4, APOD, CYFIP2, SPHKAP, TENT5C, PRTG, HCLS1, TLE4, SELENBP1,
EYA1, MARK1, LOC100288181, LOC283788, CHRM2, SYCE1, PABPC4L, BATF2, LOC100505608, HHEX, CPM, ZNF521, GNAZ, TBX5, CLEC1A, GUCY1A2, ASB5, GPAT2, FLT1, SYPL2, KIAA0040, CYB5R2, PCDH9, IL32, SLC15A3,
SCN1A, PDGFD, TPD52, GULP1, LXN, APBA2, PYCARD, SNORA28, KCNT2, SBSPON, FOXQ1, PSMB9, LINC01139, SERPINF1, MOV10L1, NFE2L3, LRRC75A, MASP1, QPRT, CASP1, VIT, TEKT4P2, DIO2, EPHX2, CTSH,
HOXC13, ALX3, CPZ, KCNN2, HOXD11, SH3GL2, CMPK2, IFIT3, PIK3C2B, NDRG4, IP6K3, ODAD2, DNALI1, PAX8-AS1, APCDD1, TNNT1, LOC101927359, IFI6, ATXN7L2, SLC6A16, SOX6, IFITM1, CCDC102B, C1orf226, IFIT2,
PCDH8, ADGRD1, PLEKHG4B, GATA3, TBX3, LY6K, FMO4, SNORD123, SERPINB9P1, PCDH10, PRAG1, KRT17, SMCO3, TMTC1, INHBE, FAM162B, OASL, TTC21B, MAGI2-IT1, ADGRG6, CCDC140, HOXA11-AS, SALL2, HOXA9, CA11,
TRPC6, THNSL2, PDGFRL, FBLN1, GJA5, TCIM, MITF, TRHDE, MX2, OSR2, PARP8, NCKAP5, KCNJ3, POLR2J2, FAM174B, COL18A1, SLC38A11, KCNJ2, FAM89A, HOXA13, IGF2, IL1B, COLEC12, LOC286191, STAP2,
ARHGAP28, PRKAR2B, CFHR1, GPRC5A, RTP4, POM121L9P, FLRT3, PPARG, PKD1L1-AS1, COBLL1, NOX4, IFIT1, MAF, LOC100129907, HOXA11, EPHA4, PLCXD3, INPP4B, SYNDIG1, FBXO16, PLAC8, FRY, ANO4, SECTM1, CCDC144BP,
ERAP2, OAS2, SIM1, ZIC1, HOXC11, KRT81, SYT1, SAMD5, NBEA, HOXA10, IFI44L, MSX2, CLDN23, TDRD9, IGFBP5, DAPK2, EREG, PTGS1, HOXD10, C3orf70, CPXM2, PRSS3, RASGRF2, TMTC2, MKX,
MAB21L1, SEMA6D, DLK2, NPTX2, LOC100506652, ALDH1A1, PCDH7, FAM66D, ANXA3, GCA

Gene list: LMNA HGPS single-point mutation human GSE24487 sample 2257
Study: GSE24487
